Silenced gene: ZNF586
Species: Homo sapiens
Database: CM4AI KOLF21J CRISPRi Gene Perturbation Atlas, Harmonizome

Up-regulated genes (240):
A1CF, AATF, ABCA9, ACER1, ACKR3, ACSBG2, ACTR1A, ADRB1, AK1, AKR1E2, ALG1, ALPG, AMER3, APOBEC3G, APOH, ARFGEF2, ARL11, ASCL2, ASPA, ATOH8, ATP11A, ATP1A4, B3GALT2, BAHCC1, BDKRB1,
BMPR2, BTBD6, C10orf53, C11orf16, C11orf86, C13orf46, C2orf81, C3orf70, C3orf80, C4orf50, CA5B, CALY, CASP9, CASR, CCDC24, CCL5, CCR7, CCR8, CD180, CD302, CD79A, CDHR1, CFAP184, CIMIP2A, CLCN1,
CLEC18C, CMC1, CMC4, CPNE8, CRY2, CSMD3, CST4, CTAGE9, CTRC, CTSL, CYP2C19, CYP2F1, CYP3A43, DHRS9, DIPK1C, DMRTA2, DNAAF8, EDAR, EFCAB14, EIF4E3, EPS8, ERAP2, ERFE, ERICH6B, FAM240A,
FAM81B, FAM90A26, FBXL8, FCRL2, FIBIN, FLACC1, FNDC3A, FOXG1, FPR2, FRG2C, FSCN2, GALNT4, GALNTL5, GBA3, GNRHR, GOLGA6B, GPR37L1, GPR68, GRAP, GREM1, GRK7, H1-6, H2AC15, HBM, HES2,
HHIPL2, HMGB4, HNF1B, HTATIP2, IL2RB, ILDR2, INCA1, IPO9, ISLR, ITGBL1, KANK4, KIAA1217, KIF3B, KLHDC8A, KLHL20, KLHL7, KRT40, LAMP5, LAMTOR4, LARS1, LASP1, LEO1, LGALS12, LHFPL6, LILRA5,
LOC124901449, LOC124906010, LRRIQ3, LYPD5, MAB21L1, MAB21L3, MAGIX, MEIOSIN, MFAP5, MGST2, MMP25, MMP3, MNX1, MRO, MTTP, MUC20, NAT16, NDUFB5, NLRP5, NOTCH2NLR, NPNT, NR0B1, NSMF, NTRK2, NXF3,
OAZ3, ODAD1, OLIG3, OR51M1, P2RX6, PAM16, PAQR7, PCDHGA2, PCP4L1, PEAR1, PGA5, PGAP1, PIGZ, PIP5KL1, PLAAT4, PLEKHG3, PLEKHG7, PM20D2, POLI, POPDC2, PPP4R1, PRODH2, PRSS36, PTCRA, RMDN1,
ROPN1, RPUSD2, RSPH4A, SBSN, SELENOV, SEPTIN2, SERPINE3, SGCA, SH3TC2, SHCBP1L, SLC22A13, SLC36A3, SLC39A12, SLC4A10, SLC6A13, SLC9C2, SLCO2A1, SMIM31, SOX11, SPHK1, SPINK4, SPINT3, SPMAP1, SRPK3, SRRD,
SST, STAG2, STEAP4, STMND1, STOML3, SYNGR4, TAS1R1, TAS2R1, TDRD6, TIGD3, TM4SF19, TMCO6, TMEM176B, TMEM225B, TMIGD2, TMPPE, TMPRSS6, TNFRSF17, TNFSF9, TPPP, TPSD1, TPTE, TRAF6, TRAPPC8, TRIM50,
TRIM60, TTC16, TTC22, TUBA3D, UBA7, VCX3A, VMP1, WDR64, XKR3, ZFP14, ZNF132, ZNF366, ZNF460, ZNF804B, ZNF860
